Organism: Homo sapiens
Source: Harmonizome dataset LINCS L1000 CMAP Signatures of Differentially Expressed Genes for Small Molecules
Set type: small molecule perturbation
Association: gene-small molecule associations by differential expression of gene following small molecule perturbation
Measurement: gene expression by L1000 assay

Increased expression (123):
- 1060P11.3
- ABAT (4-aminobutyrate aminotransferase)
- ACADVL (acyl-CoA dehydrogenase very long chain)
- ACKR3 (atypical chemokine receptor 3)
- AIM2 (absent in melanoma 2)
- APLP2 (amyloid beta precursor like protein 2)
- ARMCX1 (armadillo repeat containing X-linked 1)
- ATF3 (activating transcription factor 3)
- ATP1B1 (ATPase Na+/K+ transporting subunit beta 1)
- BCL2A1 (BCL2 related protein A1)
- BCL3 (BCL3 transcription coactivator)
- BIRC3 (baculoviral IAP repeat containing 3)
- BMP2 (bone morphogenetic protein 2)
- C6orf62 (chromosome 6 open reading frame 62)
- CADM1 (cell adhesion molecule 1)
- CCL2 (C-C motif chemokine ligand 2)
- CCL20 (C-C motif chemokine ligand 20)
- CCL8 (C-C motif chemokine ligand 8)
- CD36 (CD36 molecule (CD36 blood group))
- CD83 (CD83 molecule)
- CDK7 (cyclin dependent kinase 7)
- CDKN1A (cyclin dependent kinase inhibitor 1A)
- CEMIP2 (cell migration inducing hyaluronidase 2)
- CHI3L2 (chitinase 3 like 2)
- CLU (clusterin)
- CSF1 (colony stimulating factor 1)
- CSF2RB (colony stimulating factor 2 receptor subunit beta)
- CTSK (cathepsin K)
- CTSS (cathepsin S)
- CX3CL1 (C-X3-C motif chemokine ligand 1)
- CXCL10 (C-X-C motif chemokine ligand 10)
- CXCL11 (C-X-C motif chemokine ligand 11)
- CXCL8 (C-X-C motif chemokine ligand 8)
- DEPP1 (DEPP autophagy regulator 1)
- DMD (dystrophin)
- DRAM1 (DNA damage regulated autophagy modulator 1)
- DUSP10 (dual specificity phosphatase 10)
- ERAP1 (endoplasmic reticulum aminopeptidase 1)
- FAS (Fas cell surface death receptor)
- FN1 (fibronectin 1)
- GABARAPL2 (GABA type A receptor associated protein like 2)
- GBP1 (guanylate binding protein 1)
- GCH1 (GTP cyclohydrolase 1)
- GEM (GTP binding protein overexpressed in skeletal muscle)
- GPER1 (G protein-coupled estrogen receptor 1)
- GRAMD2B (GRAM domain containing 2B)
- HCP5 (HLA complex P5)
- HLA-B (major histocompatibility complex, class I, B)
- HLA-C (major histocompatibility complex, class I, C)
- HLA-DQA1 (major histocompatibility complex, class II, DQ alpha 1)
- HLA-E (major histocompatibility complex, class I, E)
- HLA-F (major histocompatibility complex, class I, F)
- HLA-G (major histocompatibility complex, class I, G)
- HSPA1A (heat shock protein family A (Hsp70) member 1A)
- ICAM1 (intercellular adhesion molecule 1)
- IFIH1 (interferon induced with helicase C domain 1)
- IGFBP3 (insulin like growth factor binding protein 3)
- IL32 (interleukin 32)
- ILK (integrin linked kinase)
- IRF1 (interferon regulatory factor 1)
- ISG20 (interferon stimulated exonuclease gene 20)
- JUNB (JunB proto-oncogene, AP-1 transcription factor subunit)
- LAMB3 (laminin subunit beta 3)
- LTB (lymphotoxin beta)
- MAFF (MAF bZIP transcription factor F)
- MREG (melanoregulin)
- MYO6 (myosin VI)
- NAMPT (nicotinamide phosphoribosyltransferase)
- NBPF10 (NBPF member 10)
- NEDD9 (neural precursor cell expressed, developmentally down-regulated 9)
- NFE2L3 (NFE2 like bZIP transcription factor 3)
- NFKB1 (nuclear factor kappa B subunit 1)
- NFKB2 (nuclear factor kappa B subunit 2)
- NFKBIA (NFKB inhibitor alpha)
- NFKBIB (NFKB inhibitor beta)
- NFKBIE (NFKB inhibitor epsilon)
- NINJ1 (ninjurin 1)
- NLRP2 (NLR family pyrin domain containing 2)
- NR4A3 (nuclear receptor subfamily 4 group A member 3)
- NRCAM (neuronal cell adhesion molecule)
- OPTN (optineurin)
- PDE4DIP (phosphodiesterase 4D interacting protein)
- PELI1 (pellino E3 ubiquitin protein ligase 1)
- PSMB8 (proteasome 20S subunit beta 8)
- PSMB9 (proteasome 20S subunit beta 9)
- RAB11FIP1 (RAB11 family interacting protein 1)
- RAB27A (RAB27A, member RAS oncogene family)
- RARRES2 (retinoic acid receptor responder 2)
- RASGRP1 (RAS guanyl releasing protein 1)
- RELB (RELB proto-oncogene, NF-kB subunit)
- RETREG1 (reticulophagy regulator 1)
- RGS1 (regulator of G protein signaling 1)
- RUBCNL (rubicon like autophagy enhancer)
- SCARB2 (scavenger receptor class B member 2)
- SDC4 (syndecan 4)
- SELE (selectin E)
- SERPINA1 (serpin family A member 1)
- SERPINA3 (serpin family A member 3)
- SLC2A6 (solute carrier family 2 member 6)
- SLC31A2 (solute carrier family 31 member 2)
- SLC5A6 (solute carrier family 5 member 6)
- SNN (stannin)
- SOD2 (superoxide dismutase 2)
- SOX4 (SRY-box transcription factor 4)
- SOX9 (SRY-box transcription factor 9)
- SPIB (Spi-B transcription factor)
- STAP2 (signal transducing adaptor family member 2)
- STX4 (syntaxin 4)
- TAP1 (transporter 1, ATP binding cassette subfamily B member)
- TAPBP (TAP binding protein)
- THBS1 (thrombospondin 1)
- TIMP3 (TIMP metallopeptidase inhibitor 3)
- TMEM176B (transmembrane protein 176B)
- TNFAIP2 (TNF alpha induced protein 2)
- TNFAIP3 (TNF alpha induced protein 3)
- TNFRSF11B (TNF receptor superfamily member 11b)
- TNFRSF21 (TNF receptor superfamily member 21)
- TNFRSF9 (TNF receptor superfamily member 9)
- TNIP1 (TNFAIP3 interacting protein 1)
- VCAM1 (vascular cell adhesion molecule 1)
- WEE1 (WEE1 G2 checkpoint kinase)
- WSB1 (WD repeat and SOCS box containing 1)
- ZFP36 (ZFP36 zinc finger CCCH-type)

Decreased expression (106):
CDCA8, HOXA10, TAGLN, SLC7A1, TOP2A, PSAT1, SORD, BUB1, CSRP1, AURKA, CDC20, ALDH1A3, SMTN, TCN1, TFF3, MT1X, CENPA, PSRC1, SDC1, SPDEF, HMGCS1, UBE2S, ITGA6, TUBA4A, HOMER2,
MKI67, TACC3, PIMREG, ST6GAL1, KIF23, KIF2C, DNMT3B, CEP55, TROAP, PLN, MYH11, DEPDC1, TPX2, ANXA1, BIRC5, CEACAM5, SERPINB3, LMO2, CCNF, ACACA, DUSP7, CCDC85B, TNS1, MAGEA3, DDX10,
CCNB2, CDCA3, RAP1GAP, CENPE, FASN, BCHE, LBR, DLGAP5, NUSAP1, PRC1, KPNA2, OLFM4, ACTG2, MRPS30, ASPM, SLPI, MYC, KIF20A, CRISP3, PTTG1, TFPI, PDGFA, FST, H2BC12, SERPINE2,
KIF18B, NEK2, UBE2C, RNF167, GPD1L, HMMR, CKS2, NDC80, IGFBP7, SLC27A2, TMT1A, GTSE1, CCNA2, PLK1, PI3, KIF14, GPSM2, SLC35F2, NMU, C1orf116, CDC25B, CENPF, CDKN3, AQP3, B3GNT1,
AK4, DHCR24, TRIP13, VCAN, DEFB1, ACP3

Set: BRD-A71390734_4-Demethoxydaunorubicin hydrochloride (65)_VCAP_6.0_h_0.08_um
